# Protein Landscape Embryos Pre-Implantation GSE106612 1

Organism: Mus musculus
Source: Enrichr library RNAseq Automatic GEO Signatures Mouse
Set type: genes differentially expressed between conditions of a GEO RNA-seq study

Up-regulated or higher (250):
Abcb1b, AC149090.1, Acsm2, Actb, Adgrl2, Adgrl3, Amotl1, Anxa8, Ap2a2, Apbb2, Arap2, Arel1, Arid5a, Arrdc3, Arsb, Ass1, Atp6-ps, Bmp8b, Brd7, Bsg, Btg2, Cacnb3, Capzb, Cbs, Cc2d1a,
Ccdc6, Ccng1, Cd3d, Cdkn1a, Cecr2, Cep135, Clic3, Clmn, Cmah, Cplane1, Cyp2s1, Dclk1, Dip2b, Dmap1, Dpcd, Dst, Ect2, Eda2r, Efnb2, Eif4ebp3, Eif4g3, Eif5, Emsy, Hlf, Epb41l2,
Epha10, Ercc5, Erdr1x, Esyt3, Ewsr1, Exoc4, Fam177a2, Fat1, Fbxo31, Fbxw11, Fgfr2, Fgfr3, Filip1l, Fmnl3, Focad, Foxred2, Gbf1, Gcsam, Gfod2, Gm10039, Gm10288, GM10974, Gm11839, Gm12978, Gm13122,
Gm15807, GM20390, Gm21092, Gm2128, Gm21358, Gm26528, GM42419, Gm8525, GM9985, Gmcl1, Gnb1l, Grb10, Gsta4, Gtse1, Gucy2e, Haus5, Hdac4, Hes7, Hipk2, Hydin, Ifi203, Ift46, Igsf9, Igsf9b, Inpp4a,
Ipo8, Irak1, Itgb7, Ivns1abp, Jak2, Kcmf1, Kcnk6, Krabd3, Krcc1, Krtap28-13, Lama5, Larp4b, Ldha, Lpin1, Lrp2, Lrrc28, Lypd8, Mad2l2, Mael, Man2b2, Map1b, Map3k20, Mapkapk3, Mapkapk5, Mapre3,
Mcm3ap, Mdm2, Med8, Mllt10, Mrps10, Mturn, Mybl1, Myh10, Myh7b, Myo19, Myo9b, N4bp2, Ncaph2, Ndufb2, Nfatc2ip, Nfyb, Nme4, Noc2l, Notch1, Nsmce1, Numbl, Nup210, Oasl1, Obscn, Oplah,
Otog, Pabir2, Pam16l, Pcnx1, Pdcd6ip, Pdxdc1, Peg10, Pidd1, Piezo1, Pigb, Pla2g15, Plat, Plk2, Plod2, Plxna1, Pmaip1, Pnkd, Ppfia1, Pramel40, Pkd1, Ptpn14, Ptprf, Pygm, Rap2b, Rassf8,
Rb1, Rbck1, Rfx2, Rhbdf2, Ripk4, Rnase4, Rnf220, RP23-221P20.2, Rps19, Rpsa-ps10, Sbk1, Sdc4, Senp6, Serpine2, Sesn2, Sfmbt1, Sfswap, Sipa1l1, Slc13a1, Slc25a42, Slc5a11, Slc6a13, Smad3, Smurf1, Sphk2,
St14, Stard10, Stk32c, Syne3, Taf15, Taf6, Tars3, Tcea3, Tchp, Tenm1, Polk, Tert, Tet3, Tie1, Tmem198b, Tmem43, Tmem63b, Tmem72, Tnfrsf10b, Tnfrsf23, Top3b, Tpm1, Tram2, Trio, Trmt10a,
Trp53bp2, Trp53inp1, Tspan14, Ttc39b, Ttll6, Ttn, Ube2h, Usf2, Ush2a, Ushbp1, Usp24, Usp6nl, Vcl, Vkorc1, Wscd2, Xkr8, Xkrx, Xrcc3, Yju2b, Zfp708, Zfp750, Zfp781b, Zfp784, Zfp862-ps, Zmat3

Down-regulated or lower (250):
Aars1 AC165294.3 Accsl Ak4 Akap12 Alg13 Alppl2 Amd1 Amot Ankrd27 Api5 Arhgap12 Arl14epl Tat Atp2a2 Atrx AU018091 Azin1 BC030867 BC048679 BC052040 Bhmt Btrc CAAA01093181.2 Calr
Cand1 Capza1 Ccna2 Ccne1 Ccnk Ccser2 Cdc25a Cdc5l Cdk1 Cdk2ap1 Cfl1 Chmp1b Cltc Cnot1 Cripto Csnk1g2 Csrp1 Cstb Cthrc1 Ctsa Ctsc Ctsl Cul4b Dazap2 Dcaf12
Ddx6 Dhx9 Dnaja1 Dock5 Drg2 Eif2b1 Eif3m Eif4e Eloc Enkd1 Ercc6l Ext2 Fam50a Fbxl20 Fbxo15 Fdft1 Ficd Fiz1 G3bp2 Gars1 Gcsh Gga2 Gigyf2 Gla Glmp
Gm15387 Gm15459 GM20388 Gm20716 Gm2223 Gm3055 Gm4204 Gm7336 Gpd1l Gpx1 Gramd1b Grn Hand1 Hdac1 Heatr1 Hipk3 Hmga2 Hnrnpc Hs6st1 Hsp90b1 Hspa5 Hspa8 Hyou1 Igf2r Ik
Ipo11 Irgq Kat7 Kdm6a Khdc1a Khdc1c Kif13b Kif16b Kif22 Klf4 Kpna1 Kpna2 Kpnb1 L1td1 Lamp2 Larp4 Lpcat3 Lsm12 Mageb16 Mat2a Mcm4 Mcm6 Mfsd1 Mier3 Mov10
mt-Co3 Myadm Mysm1 Nanog Nfic Niban1 Nin Nipal1 Nolc1 Nono Nudt4 Nufip2 Nup98 P4hb Pcyt1a Pdia3 Pdia4 Pdp2 Pdxk Phf23 Pld3 Plp2 Ppm1a Pprc1 Ppt2
Pramel38 Pramel4 Pramel42 Pramel5 Pramel56 Pramel6 Pramel60 Pramel61 Pramel7 Prdm2 Prdx3 Prep Psat1 Psmb7 Psmd1 Psmd12 Ptpn11 Rab7 Racgap1 Ran Rbms1 Rbmx Reep1 Rfk Rassf4
Rnf213 Rpl3 Rpl3-ps1 Rpl36a Rpl7l1 Rpl9 Rps7-ps3 Rps9 S100pbp Septin8 Spic Sgk1 Shmt2 Skp2 Slc12a2 Slc25a4 Slc35b4 Slc39a4 Smg7 Smpd1 Snx12 Snx3 Sos1 Spcs3 Sptbn2
Srpra Stip1 Stmn3 Stx4a Sugt1 Sumo1 Sumo2 Supt6 Syap1 Syncrip Tbx20 Tdpoz2 Tet1 Tfcp2l1 Tfrc Thrap3 Tmbim6 Tmem33 Tmem64 Tollip Tomm22 Tor1aip2 Tpp1 Trip12 Ttc1
Tuba4a Uap1l1 Ubald2 Ubap2l Ube2v1 Uhrf1 Urb2 Usp10 Usp7 Vmp1 Wdr75 Wdtc1 Wtap Xbp1 Xpot Ywhab Ywhaq Ywhaz Zc3h12c Zcchc2 Zfp207 Zmiz1 Zmpste24 Zmym3 Zranb3

Study: GSE106612
